Gene set: butacaine-3469
Species: Homo sapiens
Database: Harmonizome dataset CMAP Signatures of Differentially Expressed Genes for Small Molecules
Set type: small molecule perturbation
Association: gene-small molecule associations by differential expression of gene following small molecule perturbation
Measurement: gene expression by microarray

Increased expression (98):
- TFEB (transcription factor EB)
- ALDH4A1 (aldehyde dehydrogenase 4 family member A1)
- CDC25C (cell division cycle 25C)
- CD300C (CD300c molecule)
- IL5RA (interleukin 5 receptor subunit alpha)
- DIAPH2 (diaphanous related formin 2)
- DNAJB2 (DnaJ heat shock protein family (Hsp40) member B2)
- EDN3 (endothelin 3)
- VAMP1 (vesicle associated membrane protein 1)
- MAN2A2 (mannosidase alpha class 2A member 2)
- ZBTB22 (zinc finger and BTB domain containing 22)
- TAFAZZIN (tafazzin, phospholipid-lysophospholipid transacylase)
- SLC1A4 (solute carrier family 1 member 4)
- UBAP2L (ubiquitin associated protein 2 like)
- DNMT3A (DNA methyltransferase 3 alpha)
- ERAP1 (endoplasmic reticulum aminopeptidase 1)
- PCDHA6 (protocadherin alpha 6)
- RNF19B (ring finger protein 19B)
- RAB2A (RAB2A, member RAS oncogene family)
- ZNF609 (zinc finger protein 609)
- SPTAN1 (spectrin alpha, non-erythrocytic 1)
- RTEL1 (regulator of telomere elongation helicase 1)
- JRK (Jrk helix-turn-helix protein)
- LTC4S (leukotriene C4 synthase)
- SOS2 (SOS Ras/Rho guanine nucleotide exchange factor 2)
- PHF8 (PHD finger protein 8)
- PLSCR3 (phospholipid scramblase 3)
- GPR107 (G protein-coupled receptor 107)
- TCP11L1 (t-complex 11 like 1)
- SHFL (shiftless antiviral inhibitor of ribosomal frameshifting)
- TFAP4 (transcription factor AP-4)
- MMP17 (matrix metallopeptidase 17)
- TRPV6 (transient receptor potential cation channel subfamily V member 6)
- MC1R (melanocortin 1 receptor)
- IPO9 (importin 9)
- SGSM3 (small G protein signaling modulator 3)
- PDCD4 (programmed cell death 4)
- KCTD7 (potassium channel tetramerization domain containing 7)
- MAP4 (microtubule associated protein 4)
- ARID3B (AT-rich interaction domain 3B)
- GGA1 (golgi associated, gamma adaptin ear containing, ARF binding protein 1)
- ATP10D (ATPase phospholipid transporting 10D (putative))
- PDE3B (phosphodiesterase 3B)
- REEP2 (receptor accessory protein 2)
- TMC6 (transmembrane channel like 6)
- BTRC (beta-transducin repeat containing E3 ubiquitin protein ligase)
- EDRF1 (erythroid differentiation regulatory factor 1)
- HRH1 (histamine receptor H1)
- TRAPPC14 (trafficking protein particle complex subunit 14)
- DIAPH1 (diaphanous related formin 1)
- IGFBP5 (insulin like growth factor binding protein 5)
- IL1A (interleukin 1 alpha)
- IL17RA (interleukin 17 receptor A)
- PIDD1 (p53-induced death domain protein 1)
- ITGA3 (integrin subunit alpha 3)
- ANXA2P3 (annexin A2 pseudogene 3)
- CDH8 (cadherin 8)
- BCL2L11 (BCL2 like 11)
- KIAA0930 (KIAA0930)
- GFI1 (growth factor independent 1 transcriptional repressor)
- JAK2 (Janus kinase 2)
- INSR (insulin receptor)
- KCNAB2 (potassium voltage-gated channel subfamily A regulatory beta subunit 2)
- AMT (aminomethyltransferase)
- CHKB (choline kinase beta)
- SUPT6H (SPT6 homolog, histone chaperone and transcription elongation factor)
- RANBP1 (RAN binding protein 1)
- STK17A (serine/threonine kinase 17a)
- CDC42EP2 (CDC42 effector protein 2)
- CFAP45 (cilia and flagella associated protein 45)
- TRAF2 (TNF receptor associated factor 2)
- CR1 (complement C3b/C4b receptor 1 (Knops blood group))
- ERC2-IT1 (ERC2 intronic transcript 1)
- FSCN1 (fascin actin-bundling protein 1)
- NCOA2 (nuclear receptor coactivator 2)
- LINC00339 (long independently transcribed non-coding RNA 339)
- IFI35 (interferon induced protein 35)
- SLC24A3 (solute carrier family 24 member 3)
- DHX34 (DExH-box helicase 34)
- URB2 (URB2 ribosome biogenesis homolog)
- ROR2 (ROR family WNT receptor 2)
- CUEDC1 (CUE domain containing 1)
- ERN1 (endoplasmic reticulum to nucleus signaling 1)
- TRIO (trio Rho guanine nucleotide exchange factor)
- A4GALT (alpha 1,4-galactosyltransferase (P1PK blood group))
- FSTL3 (follistatin like 3)
- PXN (paxillin)
- COL5A1 (collagen type V alpha 1 chain)
- MEFV (MEFV innate immunity regulator, pyrin)
- TMT1A (thiol methyltransferase 1A)
- HFE (homeostatic iron regulator)
- PIGN (phosphatidylinositol glycan anchor biosynthesis class N)
- SIN3B (SIN3 transcription regulator family member B)
- DCAF15 (DDB1 and CUL4 associated factor 15)
- CACNA1H (calcium voltage-gated channel subunit alpha1 H)
- RER1 (retention in endoplasmic reticulum sorting receptor 1)
- POFUT1 (protein O-fucosyltransferase 1)
- NOL10 (nucleolar protein 10)

Decreased expression (96):
ABCA12 ALKBH4 ANKFY1 APBB3 ARHGDIB BGLAP BTF3P12 C1orf56 CCDC25 CCNO CDKL3 CENPO CFD CHAC1 CHST11 CIRSR CLSPN CNGB3 CORO2A CORT CRLF1 CTBS DMC1 DSCAM DYRK3
EEF2KMT EPB41L5 FAM131A FAM53B FKBP5 FOSL1 GCNT2 GFOD1 GIT1 GPN2 GPR143 GTF2H3 H2AC17 H2BC17 H3C2 HLA-J HSD17B1 INCENP IPO8 KCNK12 KIAA0319L LOC257152 LOC390998 LPAR4 LRRC23
LRRC61 LZTS3 MAB21L4 MAP4K2 MAP9 MAPK8 MCOLN1 NTHL1 NUBP2 NUS1P3 NXPH4 P2RY2 PCDHB3 PDK1 PDLIM2 PGS1 PIN1 PLD3 PSTPIP2 RAB4B RNF170 SCN1B SGCG SLC12A8 SLC2A6
SREK1IP1 STARD5 SUZ12P1 TBC1D17 THBS3 TMC5 TMC7 TMEM53 TPST1 UBQLN4 VAX2 XRCC2 XYLT2 ZBTB48 ZDHHC11 ZNF408 ZNF552 ZNF586 ZNF652 ZNF669 ZNF816
